# CPC006 EFO27 6H-ag14361-25.0

Organism: Homo sapiens
Source: Enrichr library LINCS L1000 Chem Pert
Set type: genes differentially expressed after treatment with a drug or compound
Resource: https://clue.io/

Up-regulated or higher (62):
- AAK1 (AP2 associated kinase 1)
- ACOX1 (acyl-CoA oxidase 1)
- AGER (advanced glycosylation end-product specific receptor)
- AHCYL2 (adenosylhomocysteinase like 2)
- AMDHD2 (amidohydrolase domain containing 2)
- ANAPC5 (anaphase promoting complex subunit 5)
- ASAP2 (ArfGAP with SH3 domain, ankyrin repeat and PH domain 2)
- ATP2B1 (ATPase plasma membrane Ca2+ transporting 1)
- BLTP1 (bridge-like lipid transfer protein family member 1)
- CAD (carbamoyl-phosphate synthetase 2, aspartate transcarbamylase, and dihydroorotase)
- CALU (calumenin)
- CCND2 (cyclin D2)
- CHD5 (chromodomain helicase DNA binding protein 5)
- CLOCK (clock circadian regulator)
- COPZ1 (coat protein complex I subunit zeta 1)
- CTBP2 (C-terminal binding protein 2)
- DPF2 (double PHD fingers 2)
- EI24 (EI24 autophagy associated transmembrane protein)
- FAM131B (family with sequence similarity 131 member B)
- FERMT2 (FERM domain containing kindlin 2)
- GUF1 (GTP binding elongation factor GUF1)
- H2AZ1 (H2A.Z variant histone 1)
- HSPG2 (heparan sulfate proteoglycan 2)
- HUNK (hormonally up-regulated Neu-associated kinase)
- IL12A (interleukin 12A)
- IL22RA1 (interleukin 22 receptor subunit alpha 1)
- IL27RA (interleukin 27 receptor subunit alpha)
- INHBE (inhibin subunit beta E)
- KAZALD1 (Kazal type serine peptidase inhibitor domain 1)
- KCND3 (potassium voltage-gated channel subfamily D member 3)
- KIF22 (kinesin family member 22)
- L1CAM (L1 cell adhesion molecule)
- LAMA2 (laminin subunit alpha 2)
- LAMB4 (laminin subunit beta 4)
- LOC145678
- MFNG (MFNG O-fucosylpeptide 3-beta-N-acetylglucosaminyltransferase)
- MTCL1 (microtubule crosslinking factor 1)
- NASP (nuclear autoantigenic sperm protein)
- NPAS2 (neuronal PAS domain protein 2)
- NR3C1 (nuclear receptor subfamily 3 group C member 1)
- NRF1 (nuclear respiratory factor 1)
- PNOC (prepronociceptin)
- PPFIBP2 (PPFIB scaffold protein 2)
- PPIA (peptidylprolyl isomerase A)
- PROM1 (prominin 1)
- PRPH (peripherin)
- RFPL3 (ret finger protein like 3)
- RTN3 (reticulon 3)
- SASH3 (SAM and SH3 domain containing 3)
- SEC63 (SEC63 protein translocation regulator)
- SNAP25 (synaptosome associated protein 25)
- SYNRG (synergin gamma)
- TAF6 (TATA-box binding protein associated factor 6)
- TBC1D1 (TBC1 domain family member 1)
- TCF12 (transcription factor 12)
- TFDP2 (transcription factor Dp-2)
- TGM2 (transglutaminase 2)
- THRA (thyroid hormone receptor alpha)
- TM9SF1 (transmembrane 9 superfamily member 1)
- TMEM106C (transmembrane protein 106C)
- TNK2 (tyrosine kinase non receptor 2)
- WASHC3 (WASH complex subunit 3)

Down-regulated or lower (64):
ALAD, ANKRD27, ANKRD36BP2, ANXA11, ANXA5, AOX1, AP3S2, ARAP2, ARHGAP28, ARID4B, ASB1, ASPN, ATXN7L1, BABAM2, BNC2, BSPRY, CA12, CCHCR1, CDC25B, CENPC, CEP83, CHD3, CHIC2, CIAO3, CLASP2,
COL9A2, CORO1A, CRLF2, CROCC, CUL9, CYLD, DDIT4, DHRS2, DIAPH1, DMAC2L, DNM1, DR1, DSG2, DTNB, ELK4, EML3, FCER1G, FKBP4, FOXG1, GNPDA1, GZMB, HDGFL3, HLA-DRA, HROB, HTATSF1,
ITFG2, ITGA4, KLHL21, MAP2K5, NUP93, PLSCR3, PRB1, PTK2B, PTPRA, RNH1, RPN1, SFN, TLCD3A, ZNF586
